Organism: Mus musculus
Source: Enrichr library Drug Perturbations from GEO
Set type: genes differentially expressed after treatment with a drug or compound
Resource: http://www.ncbi.nlm.nih.gov/geo/

Up-regulated or higher (244):
Nudt4, Ntn1, Dhx9, Lcn2, Kdelr2, Tdh, Psph, Vcp, Bpnt1, Pld3, E430024C06RIK, Pex5, Atp2c2, Mt4, Map2k2, Mt2, Nedd8, H3c2, Krt19, Slc19a2, Gstm2, 4930511J24Rik, 2810487C13Rik, Lrrc59, Itgbl1,
Tsc22d3, Sgk1, Fnip2, Abcc1, Nomo1, Ptms, Ly6c1, Arf5, Gbp3, Slc35c1, Akt1s1, Tmed2, Vat1, Gm11847, Tnnt3, Stum, Gjb1, Rex1bd, B2m, Gm19784, Mrpl12, Rnase2a, Iscu, Mccc2, Os9,
Creld2, Insig1, Slc3a2, Rbm47, Rhoa, Ccdc40, Fam167a, Hcfc1r1, Zfp819, Cdipt, Fau, Hyou1, Txnip, Ly6e, Sult1a1, Ang2, Coxfa4, Serinc3, Tnni3, Herpud1, Impdh1, Thbs1, 1700060J05Rik, Tspan5, Bsg,
Btbd3, Hspa8, Kpna7, Snord104, Gorasp2, Sqstm1, 6430597G12RIK, Psg18, Gpc1, Arhgap36, Ddx3x, Dnajc3, Got1, 0610006L08Rik, 3930401B19Rik, Serpina6, Gabarapl1, Syngr3, A230056J06Rik, 1700063H04Rik, Dusp1, Furin, Slc39a7, Per1, Scd2,
Edf1, Banf1, Fam234a, Gdpgp1, Mid1ip1, Oasl2, Matn4, Ddit4, Psmb3, Ifit3, Pfn1, Pgam1, Sesn1, Ifrd2, Gm2164, Fxyd1, Mup2, Bhlha15, Mmp15, Gadd45g, Hsp90b1, 1200015M12Rik, Ncln, Ube2d1, Spint2,
1810009J06Rik, Nars1, Man2b2, Trp53inp1, Psmb7, Rab4a, Mtus1, Psca, Mbd3, Flt3l, Tmem267, Ap2s1, Tle5, 1110002E22Rik, Itih4, Psmb10, Lmod3, Canx, Dpp9, Atg101, Selenow, Rabac1, Kcnk1, Ube2q2, 4833439L19Rik,
Cpxm1, Uqcr11, Chchd2, Pcdh1, Pdia4, Trir, Abtb1, Abo, Ppp5c, Dad1, Pdap1, Cd163, Rnf19b, Jmjd8, Tmem72, Apoe, Ftl1, Mlf2, Wnt3, Ndufa6, Hras, Atg9a, Rpl36a, Ggt1, Defa31,
H4c3, Adm2, Pim3, Ift20, Alyref2, Srsf9, Cyp39a1, Dnajb11, Pabpc4, Drc1, Lrrc75b, Myh7, Kars1, Rnu7, Errfi1, Cd36, Psmb2, Josd2, C1ra, Slc16a6, Ndufc1, Tuba1a, Sult6b1, 4921515E04Rik, Irf7,
Cfl1, Csde1, Eif3b, Chdh, Sp3, Txndc5, Hsp90ab1, 1810064F22Rik, Ccdc92b, Dvl3, Ifitm2, Pdk4, Dohh, Vasp, Manf, B4galt4, Isyna1, Snd1, Sdf2l1, Mcrip2, Atf5, Arhgdig, Hadha, Dapk3, P2ry14,
Reep6, C78809, Myc, 1110059G02Rik, Pccb, Glul, Gm20346, Garin4, Tmem97, Gm10941, Slc7a5, Ech1, Slc41a2, Gpsm1, Nsun2, Rnf126, Arl5b, GM19651, Pgf

Down-regulated or lower (356):
2310022B05Rik, Pgap2, Aga, Eif4a2, Hadh, AI844685, Plaat3, Zc3hav1l, Znhit3, LOC100504949, Tmsb4x, Lbr, Pcbd2, Prr13, Chga, Zfp386, Zfp799, Pgam5, Tk1, Oas1d, Vmn2r10, Stk26, Pde12, Akap11, G6pc2,
Shcbp1, Ube2c, Col5a2, Gm14434, Ddx5, Zfp760, Lmo1, Zfp810, Abi3bp, Anapc4, Slc25a4, Reg2, A930018M24Rik, Rad17, Nrp1, Smg8, Sf3b1, Slc16a12, Chfr, Neat1, Lrif1, Oxct1, Rpp14, Gtf3c3, Gpm6a,
Gm14326, Zscan26, Nr1d1, 2210418O10Rik, Appl2, Ezh2, C3, Srsf3, Gvin5, Hmgn2-ps1, Ran, Phkb, Basp1, Hnrnph1, F13a1, Trappc2b, H2az1, Mki67, Ogt, Tmt1a2, Pabir2, Birc5, Pex7, Malat1, Chgb,
Hnrnpk, Usp33, Lrp11, Mirlet7d, 2010315B03Rik, Csgalnact2, D5Ertd505e, Ces1e, Bhlhb9, Slc30a8, Slc25a16, Pcna, Alg6, Nudcd2, Rfc5, Cmc1, Prps1l3, Mst1r, A430108E01RIK, LOC100503721, H1f2, Cep104, D1Ertd564e, Pon3, Card6,
Pheta1, Gm19544, S100a6, Zfp472, Rnf138, Zfp617, Ins1, Aldh1a7, Zfp647, Pdcd2, Kcnk4, Ins2, Rsrc1, 4930517E11Rik, Wars1, Tmem256, Lyrm2, 1810073G21Rik, Gcg, Resp18, Serpinb1a, Iapp, Mief2, Cav1, Rnaset2b,
Haus1, Bex4, Cltrn, Zfp51, Scg2, Cfh, 1810028F09Rik, Wsb1, Septin7, Rbx1-ps, Spp1, Golga7, 2510003B16Rik, Ppy, Trappc2, Ifrd1, Tmem70, Ilf2, Igkv6-23, Brca2, Sh3bgrl, Ect2, AA407881, Col3a1, Hexb,
Ccdc34, Hpf1, Nlrp12, Hbb-b2, Magef1, Acyp1, Pyy, Slc25a35, Nudt12, Zfand1, S100a11, Stmn1, Brd9, Gclc, Prorsd1, Mrpl13, Prom1, Phldb2, Pradc1, Ywhaz, Bex1, 4921524J17Rik, Matn2, Fstl1, B930012P20Rik,
Ppic, Pbk, Taf9-ps, Actg1, C030034E14Rik, Pcsk2, Slc2a2, Cfap36, Rundc3b, Insm1, Hnmt, Dbp, Cpe, Gm9222, Svil, Fam229b, Zfp94, Gls2, Depdc7, Slc66a3, Abracl, Upk3b, Rps12, Hnrnpdl, Isl1,
Bcap29, Foxa2, Socs3, Rbis, Nt5dc1, Cdk1, Cryz, H2ac23, Mterf1a, Spc25, Dnpep, Dipk1a, Tuba1b, AW549877, Anxa13, Zfp141, GM3601, Smc4, Qtrt1, Wdr11, Nrep, Krtap5-2, 9130401M01Rik, Tmem208, Prdm15,
Rpa1, Esco2, D17H6S56E-5, Mtfp1, Kpna2, 5830485P09Rik, Selenop, Parp12, Mcm7, Sfi1, Uba2, Tcim, Scg3, Echdc3, Cd34, Tceanc, Srsf7, Ift70b, Tmem237, LOC100505062, Col6a3, Bex2, Snrpd1, Dhx15, Kiz,
Ddx17, Megf9, Hnrnpr, Setd3, A930035D04Rik, Gm14288, Ormdl1, Anks4b, Rgmb, Psmc6, Dse, Tle6, Pip4p2, Plgrkt, Ppp1r14bl, Hba-a1, Ccdc90b, Lgalsl, Vim, 6430537I21Rik, Tfb1m, Esm1, Dpt, Scg5, Pfn2,
Agmo, Sst, Pkdcc, Etv5, Mcm4, Ythdc1, Amacr, Cntln, Prnp, Rrm2, Fmo1, Crot, Pisd-ps1, Hbb-b1, Mtpap, Tmem230, Akr1c13, Fgl2, Azin1, Oma1, Snord47, Pigp, Ccnd1, Nme2, Coq2,
Tusc3, Miso1, Gm10268, Cenpq, Zfp62, Cisd2, Clk1, Lipo1, 3110040N11Rik, Birc2, Prss53, Lum, Tpm4, LOC100047604, Prxl2c, Dek, Mrpl22, Klhl2, Cdo1, Slc39a8, Gng10, Srsf5, Krtap9-1, Cep44, Trappc13,
Mei4, Caap1, Acad8, Tox3, LOC100505088, Dck, D230044B12Rik, Klf10, Zfp275, Rad51, Cdc6, Trnt1, Smim8, BC068157, Cks2, Nxph2, Trappc11, Zfp960, Mat2a, Frmd4a, Pcmtd2, 4930579G24Rik, Serpine2, Mcm6, Dnaja1,
Tmem123, Tipin, Csrp2, 2610021A01Rik, Lrrc40, Ube2e1

Gene set: Streptozotocin effect on pancreas of offspring of protein-restricted dams 29327 mouse GSE38215 sample 3248
Study: GSE38215
